Set: CPC006 U937 6H-BRD-K12184916-0.63
Species: Homo sapiens
Database: Enrichr library LINCS L1000 Chem Pert
Set type: genes differentially expressed after treatment with a drug or compound
Resource: https://clue.io/

Up-regulated or higher (89):
- AAK1 (AP2 associated kinase 1)
- ANK2 (ankyrin 2)
- AP1S1 (adaptor related protein complex 1 subunit sigma 1)
- AQP8 (aquaporin 8)
- ARFGAP1 (ARF GTPase activating protein 1)
- ARL6IP4 (ARF like GTPase 6 interacting protein 4)
- ARNT2 (aryl hydrocarbon receptor nuclear translocator 2)
- ATG12 (autophagy related 12)
- ATP6V0E1 (ATPase H+ transporting V0 subunit e1)
- BAZ2A (bromodomain adjacent to zinc finger domain 2A)
- BCKDHB (branched chain keto acid dehydrogenase E1 subunit beta)
- BCLAF1 (BCL2 associated transcription factor 1)
- BHMT2 (betaine--homocysteine S-methyltransferase 2)
- BIRC2 (baculoviral IAP repeat containing 2)
- BIRC3 (baculoviral IAP repeat containing 3)
- BNC2 (basonuclin zinc finger protein 2)
- BRAP (BRCA1 associated protein)
- BTBD3 (BTB domain containing 3)
- CALCRL (calcitonin receptor like receptor)
- CALU (calumenin)
- CAPN1 (calpain 1)
- CAPN10 (calpain 10)
- CASKIN2 (CASK interacting protein 2)
- CCDC81 (coiled-coil domain containing 81)
- CCDC85B (coiled-coil domain containing 85B)
- CCKBR (cholecystokinin B receptor)
- CD33 (CD33 molecule)
- CDK5 (cyclin dependent kinase 5)
- CDK5R1 (cyclin dependent kinase 5 regulatory subunit 1)
- CEBPD (CCAAT enhancer binding protein delta)
- CGREF1 (cell growth regulator with EF-hand domain 1)
- CHRNG (cholinergic receptor nicotinic gamma subunit)
- CLN3 (CLN3 lysosomal/endosomal transmembrane protein, battenin)
- CRLF1 (cytokine receptor like factor 1)
- DDX17 (DEAD-box helicase 17)
- DECR2 (2,4-dienoyl-CoA reductase 2)
- DENR (density regulated re-initiation and release factor)
- DGKB (diacylglycerol kinase beta)
- DHCR7 (7-dehydrocholesterol reductase)
- DNTTIP2 (deoxynucleotidyltransferase terminal interacting protein 2)
- EI24 (EI24 autophagy associated transmembrane protein)
- EIF5A (eukaryotic translation initiation factor 5A)
- EML4 (EMAP like 4)
- ERAP1 (endoplasmic reticulum aminopeptidase 1)
- ERG28 (ergosterol biosynthesis 28 homolog)
- FRS2 (fibroblast growth factor receptor substrate 2)
- GABRG2 (gamma-aminobutyric acid type A receptor subunit gamma2)
- GREM2 (gremlin 2, DAN family BMP antagonist)
- GRIN1 (glutamate ionotropic receptor NMDA type subunit 1)
- GTF2H3 (general transcription factor IIH subunit 3)
- HERC5 (HECT and RLD domain containing E3 ubiquitin protein ligase 5)
- HK1 (hexokinase 1)
- IGF2BP2 (insulin like growth factor 2 mRNA binding protein 2)
- KAZN (kazrin, periplakin interacting protein)
- KDSR (3-ketodihydrosphingosine reductase)
- KIAA0753 (KIAA0753)
- L1CAM (L1 cell adhesion molecule)
- LINC00472 (long independently transcribed non-coding RNA 472)
- LOX (lysyl oxidase)
- MAPRE2 (microtubule associated protein RP/EB family member 2)
- MBOAT7 (membrane bound acylglycerophosphatidylinositol O-acyltransferase MBOAT7)
- MVB12B (multivesicular body subunit 12B)
- NCKAP1 (NCK associated protein 1)
- NFX1 (nuclear transcription factor, X-box binding 1)
- NPRL2 (NPR2 like, GATOR1 complex subunit)
- NR1H2 (nuclear receptor subfamily 1 group H member 2)
- NR1I2 (nuclear receptor subfamily 1 group I member 2)
- P2RY14 (purinergic receptor P2Y14)
- PAGR1 (PAXIP1 associated glutamate rich protein 1)
- PAPPA (pappalysin 1)
- PLEKHH3 (pleckstrin homology, MyTH4 and FERM domain containing H3)
- PNLIPRP2 (pancreatic lipase related protein 2 (gene/pseudogene))
- PPIG (peptidylprolyl isomerase G)
- PPP2R5D (protein phosphatase 2 regulatory subunit B'delta)
- PRPF40A (pre-mRNA processing factor 40A)
- RAB11B (RAB11B, member RAS oncogene family)
- RAD50 (RAD50 double strand break repair protein)
- RARB (retinoic acid receptor beta)
- RBM6 (RNA binding motif protein 6)
- SEC61A2 (SEC61 translocon subunit alpha 2)
- SMC1A (structural maintenance of chromosomes 1A)
- SNTB2 (syntrophin beta 2)
- ST3GAL6 (ST3 beta-galactoside alpha-2,3-sialyltransferase 6)
- TATDN2 (TatD DNase domain containing 2)
- TBC1D31 (TBC1 domain family member 31)
- TBC1D9B (TBC1 domain family member 9B)
- TP53 (tumor protein p53)
- VAPB (VAMP associated protein B and C)
- WIPI1 (WD repeat domain, phosphoinositide interacting 1)

Down-regulated or lower (101):
ACP1, ADH5, ADRA1A, ALPK1, ANK1, ANO10, AOC2, AOX1, APBA1, ARHGAP33, ASB4, ASMTL, ATF7IP, ATG4B, ATG9A, AVEN, BLTP1, BRD3OS, BSPRY, CALM1, CAPN10, CAT, CBFA2T2, CCR1, CD320,
CDC23, CDK16, CENPC, CEP57, CFLAR, CHEK2, COCH, CORIN, CPD, CREB3L1, CREBBP, CREBZF, CSGALNACT2, CSNK1A1, CTAG2, CYP1A2, CYP27B1, DAG1, DAP, DBI, DCTN5, DDX28, DICER1, DKC1, DNAH9,
DNPH1, DPP6, DPY19L2P2, DUSP6, EED, EIF2B2, EML3, EN1, EVI5, FBXO21, FERMT2, FMO2, FNBP1, FOXO1, FRS3, FRZB, GRM2, HLA-B, HSPH1, ICAM1, IDH2, IGHM, INSIG1, ITGA2B, KNOP1,
KRIT1, KRT31, LMF2, LPGAT1, LRRC15, MARS1, MCTP1, MELK, NOP14-AS1, NOTCH1, NREP, NTRK2, OXSR1, PDLIM1, PHGDH, POU3F2, PPIE, PRKACA, PTK2, SNX11, TCP10L3, TICAM1, TRPV6, XBP1, ZNF586,
ZNF83
